# alclometasone-6229

Organism: Homo sapiens
Source: Harmonizome dataset CMAP Signatures of Differentially Expressed Genes for Small Molecules
Set type: small molecule perturbation
Association: gene-small molecule associations by differential expression of gene following small molecule perturbation
Measurement: gene expression by microarray

Increased expression (100):
SSPN, TLE2, HFE, SPTAN1, GFER, PLAAT2, ING4, AVPR1B, ZFAND6, OXCT2, SLC1A7, KDM6B, RRP15, GLRX3, GNL3L, DRD2, EML3, LPIN2, DOK1, SMTN, PTCRA, PRB1, LONP2, AAMDC, MTMR2,
ZNF16, IGHM, ZNF286A, ATAD5, MRTFA, SERHL2, H2AC14, ABLIM3, GABRR2, TTLL5, DYNC2LI1, SCN10A, MXD4, MAFF, YY1, EPB41L4B, TM2D1, ULBP1, ALOX15B, DNMT3A, SEC63, MEP1B, LOC390998, RUFY3, PDE12,
RHBG, LIG3, NFIB, IKZF1, ZNF862, LDLRAD4, SAFB2, NMT1, UST, RRN3P1, ITGB6, ELP1, KLHL25, EFNA5, VPS33A, RERE, LAMB4, GUSBP3, MTHFR, PTPRCAP, ZFPL1, SMIM14, WSCD1, EPHA2, ZFYVE9,
NADK, PDZD2, LY6D, ARHGEF38, CST6, ZSCAN26, AKR1C1, RANBP3, AK2, C4BPA, ENTPD1, MADCAM1, CRIP1, B3GNT4, TAOK1, SAMD9, TRIM62, PHACTR4, PAOX, TUBGCP3, NDUFAF5, ZNF324, GABPA, CDC25A, APOC1

Decreased expression (98):
- GDAP1 (ganglioside induced differentiation associated protein 1)
- ZNF586 (zinc finger protein 586)
- USPL1 (ubiquitin specific peptidase like 1)
- KRABD4 (KRAB domain containing 4)
- GPBP1L1 (GC-rich promoter binding protein 1 like 1)
- PMP22 (peripheral myelin protein 22)
- TAF1A (TATA-box binding protein associated factor, RNA polymerase I subunit A)
- CISH (cytokine inducible SH2 containing protein)
- RPL23AP7 (ribosomal protein L23a pseudogene 7)
- COL4A5 (collagen type IV alpha 5 chain)
- FCHO1 (FCH and mu domain containing endocytic adaptor 1)
- SULT2B1 (sulfotransferase family 2B member 1)
- SMPDL3B (sphingomyelin phosphodiesterase acid like 3B)
- SHPK (sedoheptulokinase)
- KIAA0753 (KIAA0753)
- VAV1 (vav guanine nucleotide exchange factor 1)
- H1-3 (H1.3 linker histone, cluster member)
- SKA1 (spindle and kinetochore associated complex subunit 1)
- NPY5R (neuropeptide Y receptor Y5)
- HOXC11 (homeobox C11)
- STK16 (serine/threonine kinase 16)
- SGK1 (serum/glucocorticoid regulated kinase 1)
- AARSD1 (alanyl-tRNA synthetase domain containing 1)
- APH1B (aph-1B gamma-secretase subunit)
- DNMBP (dynamin binding protein)
- ATP13A2 (ATPase cation transporting 13A2)
- ZNF83 (zinc finger protein 83)
- YJU2B (YJU2 splicing factor homolog B)
- ERN2 (endoplasmic reticulum to nucleus signaling 2)
- ACVR2A (activin A receptor type 2A)
- DDX43 (DEAD-box helicase 43)
- INTS9 (integrator complex subunit 9)
- KLHL21 (kelch like family member 21)
- BCL7B (BAF chromatin remodeling complex subunit BCL7B)
- TDRD1 (tudor domain containing 1)
- INSIG2 (insulin induced gene 2)
- FBRS (fibrosin)
- SYT17 (synaptotagmin 17)
- AAR2 (AAR2 splicing factor)
- KRT8P12 (keratin 8 pseudogene 12)
- ZFP36 (ZFP36 zinc finger CCCH-type)
- RANGRF (RAN guanine nucleotide release factor)
- FBXL15 (F-box and leucine rich repeat protein 15)
- FKTN (fukutin)
- CCDC25 (coiled-coil domain containing 25)
- HOOK1 (hook microtubule tethering protein 1)
- GMEB1 (glucocorticoid modulatory element binding protein 1)
- DNAJC24 (DnaJ heat shock protein family (Hsp40) member C24)
- ERCC3 (ERCC excision repair 3, TFIIH core complex helicase subunit)
- KCNMB3 (potassium calcium-activated channel subfamily M regulatory beta subunit 3)
- GTF2B (general transcription factor IIB)
- LOC202181
- BEX4 (brain expressed X-linked 4)
- MINDY1 (MINDY lysine 48 deubiquitinase 1)
- WDR44 (WD repeat domain 44)
- TAF15 (TATA-box binding protein associated factor 15)
- TAF5L (TATA-box binding protein associated factor 5 like)
- LMNB1 (lamin B1)
- TIMM50 (translocase of inner mitochondrial membrane 50)
- POLD4 (DNA polymerase delta 4, accessory subunit)
- AP1G2 (adaptor related protein complex 1 subunit gamma 2)
- ZNF787 (zinc finger protein 787)
- CGREF1 (cell growth regulator with EF-hand domain 1)
- PIGL (phosphatidylinositol glycan anchor biosynthesis class L)
- CCNJ (cyclin J)
- FZD4 (frizzled class receptor 4)
- AGBL5 (AGBL carboxypeptidase 5)
- SUPT3H (SPT3 homolog, SAGA and STAGA complex component)
- ZNF211 (zinc finger protein 211)
- RNF41 (ring finger protein 41)
- PTGES2 (prostaglandin E synthase 2)
- LGALS3BP (galectin 3 binding protein)
- PSTPIP2 (proline-serine-threonine phosphatase interacting protein 2)
- MORC3 (MORC family CW-type zinc finger 3)
- UBXN6 (UBX domain protein 6)
- FLVCR2 (FLVCR choline and putative heme transporter 2)
- TST (thiosulfate sulfurtransferase)
- TRAPPC13 (trafficking protein particle complex subunit 13)
- BAK1 (BCL2 antagonist/killer 1)
- STAG3 (STAG3 cohesin complex component)
- KIF16B (kinesin family member 16B)
- KLHL26 (kelch like family member 26)
- MXD3 (MAX dimerization protein 3)
- DEAF1 (DEAF1 transcription factor)
- EXOC5 (exocyst complex component 5)
- MNX1 (motor neuron and pancreas homeobox 1)
- DNAJC3 (DnaJ heat shock protein family (Hsp40) member C3)
- MSANTD2 (Myb/SANT DNA binding domain containing 2)
- VPS39 (VPS39 subunit of HOPS complex)
- ZNF430 (zinc finger protein 430)
- PRPF38B (pre-mRNA processing factor 38B)
- SHARPIN (SHANK associated RH domain interactor)
- RNF38 (ring finger protein 38)
- FAM86C1P (family with sequence similarity 86 member C1, pseudogene)
- TBC1D31 (TBC1 domain family member 31)
- ZNF212 (zinc finger protein 212)
- AKAP12 (A-kinase anchoring protein 12)
- PUS3 (pseudouridine synthase 3)
